Myeloid-Derived Facilitie Repressing Mir-486-3P GSE140109 1
Homo sapiens, Enrichr library RNAseq Automatic GEO Signatures Human

Study: GSE140109
Set type: genes differentially expressed between conditions of a GEO RNA-seq study

Up-regulated or higher (250):
ABCB1, AC005077.14, AC104534.3, AC245100.1, ACOD1, ACP5, ADA2, ADTRP, AGXT2, AKR1B1, ALOX5AP, AMPD3, ANPEP, APOBR, AQP9, ARHGAP30, ARHGDIB, ASB2, ATF3, ATF4, ATG7, ATP2A3, BCL2A1, BCL6, BIRC3,
BST2, C1QTNF1, C3, C5AR1, C6orf58, CASP4, CCDC180, CCL1, CCL2, CCL24, CCL3, CCL4, CCL5, CCR1, CCRL2, CD14, CD209, CD300LB, CD48, CD52, CD53, CD74, CD82, CD83, CD93,
CEBPB, CHI3L1, CHI3L2, CHMP1B, CLDN1, CLEC4E, CNTNAP1, COL6A1, COL6A2, COXFA4L3, CPN2, CREM, CRYM, CSF1R, CSF2, CSF3, CSNK1E, CTSH, CTSS, CXCL1, CXCL2, CXCL3, CXCL5, CXCL8, CYBB,
CYP1B1, CYP27A1, DHRS9, DSE, DUSP1, EFHD2, EGR2, EPSTI1, ERAP1, EREG, ERRFI1, FBP1, FBXO32, FCER1G, FCER2, FERMT3, FGR, GDA, GDAP2, GPNMB, GPR176, GPR84, GPX3, GRAMD4P7, GRB14,
GSAP, H1-10, HAS3, HCK, HCLS1, HK3, HLA-B, HLA-DMA, HLA-DPA1, HLA-DRA, HLA-E, HSPA1A, ICAM1, ICAM4, IER3, IL10RA, IL13RA2, IL1A, IL1B, IL1RN, IL2RG, IL32, IL4I1, IL6, IL7R,
IRAK2, IRF8, ITGAL, ITGAM, ITGAX, ITGB2, JUND, KBTBD11-OT1, KLHL38, KRT15, LAMC2, LCP1, LDAF1, LGALS3, LGALS9, LILRB1, LILRB2, LILRB4, LIMD2, LIMK2, LRRC25, LSP1, LTB, LYZ, MAFF,
MAFK, MAP3K8, MATK, MCEMP1, MCRIP1, MME, MMP1, MMP9, MPEG1, MRC1, MSC, MX1, MYO1F, MYO1G, N4BP3, NAB1, NBEAP1, NCF1, NCF2, NCKAP1L, NFAM1, NFKB1, NFKB2, NFKBIA, NFKBIE,
NFKBIZ, NLRP3, NPL, NRROS, NUAK2, OLA1, OPTN, P3H2, PANX1, PDZK1IP1, PIK3R5, PILRA, PLA2G4C, PLA2G7, PLEK, PNKD, PSMB8, PSME1, PTAFR, PTPN6, PTX3, QPCT, RAI14, RELB, RNF144B,
S100A9, SACK1A, SAT1, SBNO2, SELENOM, SERPINB2, SERPIND1, SH3BGR, SLA, SLAMF7, SLAMF8, SLC11A1, SLC15A3, SLC1A3, SLC2A6, SLC43A2, SLC8B1, SLFN5, SMAD3, SOD2, SORBS1, SPI1, SPSB1, SQOR, SSBP4,
TAPBP, TFPI2, TMEM132A, TMEM14B, TMEM154, TMEM176B, TMEM265, TNF, TNFAIP3, TNFRSF1B, TNFRSF9, TNFSF14, TNFSF15, TNIP1, TRAF1, TRIM47, TYROBP, UGCG, UNC5B, VAV1, VNN1, WDFY4, WWC1, ZC3H12A, ZNF710

Down-regulated or lower (250):
DNASE1L2, MARCHF4, SLC67A1-AS, MS4A2, SESN1, CAD, ZNF346, DCLK1, TRAM2, ERCC6, DCBLD2, IFNE, FITM2, GZF1, HFE, DOP1A, GALNT10, RGS4, VCAN, ICMT, ZMYND10, NBPF1, JPH2, ZBTB38, PLXNA4,
SHISA9, ZNF69, RBMS2, STAG3L2, MGAT5B, PLG, PER3, TMED7-TICAM2, IER5L, LCTL, CDAN1, MANEAL, ARMC7, NXPE3, PBX3, ZNF324B, FABP3, CD24, SLC16A2, TNRC6A, HSPA12A, DNMBP, MYBL1, DNM1, NTNG1,
BMPER, CLCN4, KLHL20, BDNF, MAVS, PRKXP1, THBS1, LMAN2L, SYCE1, CBX5, UBN1, THRB, CARD10, KCNMA1, SOX9, SLC26A2, DPY19L2P1, TLN2, CMBL, C1orf216, MKNK1, ZNF440, PTCHD4, CCDC127, DPY19L2,
CHRDL1, SNX29P2, KANK1, CABLES1, WDCP, FOXRED2, ZNF519, ZBED3, SNX18P3, SF3B3, MANBA, SLC2A11, CEP85, MTCL2, CEP295, PMF1-BGLAP, ADRB2, SHISAL1, AC008522.1, AXL, AOPEP, TPP1, TGFB2, PRDM15, SERINC2,
SPNS2, AC240274.1, RP11-386I23.1, TPM3P9, MTCL1, MLPH, CCDC142, PPP1R3F, BCO1, INO80B-WBP1, SPOCK1, GPATCH1, KCNJ2, ZMAT3, SOX7, BTBD19, IFNWP19, ZNF79, RAB11FIP1P1, CNN3, PRAG1, GUCY1A2, KCNIP3, ZNF439, ELFN2,
TYMS, FAM120C, SYNJ2, EDA2R, CCND1, TRIB2, ZSCAN31, ZNF887P, PMEPA1, RNFT2, TRMT9B, GLRB, SCGB3A2, ZNF280B, ENG, MTSS2, ZNF649, STAG3L3, SPDYE16, GATD1, POLR1B, CCNJL, ADAMTS3, RNF182, BCAR3,
ZBTB9, SERTAD4, RP11-184I16.3, RFLNB, RGL4, RHOBTB2, IRS1, BP-21264C1.1, POLH, GRIN2D, SPON1, INKA2, KLHDC7A, CAMK2N1, TOP3A, SLC46A1, ZNF782, MAP3K14, SLC26A1, TRIM55, KMT2B, BACE1, DOP1B, HIVEP3, CRIM1,
AC005281.1, NFYA, LRRN4, ATP6V1A, TRIM68, CCN3, NTRK3, ANGPTL2, FRMD5, ABCA12, PANK1, CBX2, ZNF445, FLG, AQP11, PCYOX1, CST7, ITPRIPL2, CPA4, CCDC80, BMS1P1, PLPP4, UNC5C, KIF24, CNNM3,
TENM4, BAZ1B, ACOX1, RAB9B, PLEKHG4B, RP11-616K22.1, NEURL4, ACTN4, SYNM, CERK, SLC35F3, RHBDL3, SPRING1, LTBP2, ERVW-1, ZNF234, H2AC6, TFAP2C, SUSD4, IVD, DADB-127H9.10, MMP16, ELAPOR1, BTG2, ZNF780B,
CABLES2, RP11-188C12.2, TLR4, ZNF623, BCAR1, UNC13C, NAA40, PLEKHA6, FOXF1, CCDC9B, CYP1A1, BAG3, SMYD4, ZNF114, LRATD1, FAT4, NETO2, FAN1, ZBTB40, EPHB2, PARVA, TM4SF18, CHST3, KCNIP1, LARS2
